# LJP007 A549 24H-CGP-60474-0.37

Organism: Homo sapiens
Source: Enrichr library LINCS L1000 Chem Pert
Set type: genes differentially expressed after treatment with a drug or compound
Resource: https://clue.io/

Up-regulated or higher (44):
- ABCC5 (ATP binding cassette subfamily C member 5)
- ASAH1 (N-acylsphingosine amidohydrolase 1)
- CADM1 (cell adhesion molecule 1)
- CAPG (capping actin protein, gelsolin like)
- CD47 (CD47 molecule)
- CFB (complement factor B)
- COL1A2 (collagen type I alpha 2 chain)
- COL6A1 (collagen type VI alpha 1 chain)
- COLEC12 (collectin subfamily member 12)
- CTSZ (cathepsin Z)
- DNAJC15 (DnaJ heat shock protein family (Hsp40) member C15)
- ECM1 (extracellular matrix protein 1)
- EGR1 (early growth response 1)
- FAM162A (family with sequence similarity 162 member A)
- FOXF1 (forkhead box F1)
- FOXO4 (forkhead box O4)
- FRY (FRY microtubule binding protein)
- GADD45B (growth arrest and DNA damage inducible beta)
- GPNMB (glycoprotein nmb)
- HK2 (hexokinase 2)
- IFITM1 (interferon induced transmembrane protein 1)
- IGFBP5 (insulin like growth factor binding protein 5)
- ISG15 (ISG15 ubiquitin like modifier)
- KCNJ2 (potassium inwardly rectifying channel subfamily J member 2)
- LGALS3BP (galectin 3 binding protein)
- LOX (lysyl oxidase)
- MDFIC (MyoD family inhibitor domain containing)
- N4BP2L1 (NEDD4 binding protein 2 like 1)
- NREP (neuronal regeneration related protein)
- PLAU (plasminogen activator, urokinase)
- PPT1 (palmitoyl-protein thioesterase 1)
- PSMB9 (proteasome 20S subunit beta 9)
- RARRES2 (retinoic acid receptor responder 2)
- RSAD2 (radical S-adenosyl methionine domain containing 2)
- SCARB2 (scavenger receptor class B member 2)
- SERPING1 (serpin family G member 1)
- SMYD3 (SET and MYND domain containing 3)
- SORT1 (sortilin 1)
- SPARCL1 (SPARC like 1)
- STC1 (stanniocalcin 1)
- TFPI (tissue factor pathway inhibitor)
- TIMP3 (TIMP metallopeptidase inhibitor 3)
- WLS (Wnt ligand secretion mediator)
- WSB1 (WD repeat and SOCS box containing 1)

Down-regulated or lower (30):
- AKR1B10 (aldo-keto reductase family 1 member B10)
- ALDH1A1 (aldehyde dehydrogenase 1 family member A1)
- ATP1B1 (ATPase Na+/K+ transporting subunit beta 1)
- CCNA2 (cyclin A2)
- CDC20 (cell division cycle 20)
- CXCL5 (C-X-C motif chemokine ligand 5)
- DDIT4 (DNA damage inducible transcript 4)
- DKK1 (dickkopf Wnt signaling pathway inhibitor 1)
- GABRP (gamma-aminobutyric acid type A receptor subunit pi)
- GPX2 (glutathione peroxidase 2)
- HSPA8 (heat shock protein family A (Hsp70) member 8)
- IGFBP4 (insulin like growth factor binding protein 4)
- KRT7 (keratin 7)
- LASP1 (LIM and SH3 protein 1)
- LTF (lactotransferrin)
- MRPS12 (mitochondrial ribosomal protein S12)
- MTUS1 (microtubule associated scaffold protein 1)
- MYC (MYC proto-oncogene, bHLH transcription factor)
- NFIB (nuclear factor I B)
- NFKBIA (NFKB inhibitor alpha)
- NOP56 (NOP56 ribonucleoprotein)
- NR2F2 (nuclear receptor subfamily 2 group F member 2)
- PTX3 (pentraxin 3)
- RNPS1 (RNA binding protein with serine rich domain 1)
- SUV39H1 (SUV39H1 histone lysine methyltransferase)
- TCN1 (transcobalamin 1)
- TGM2 (transglutaminase 2)
- TIMM9 (translocase of inner mitochondrial membrane 9)
- TOP2A (DNA topoisomerase II alpha)
- USP22 (ubiquitin specific peptidase 22)
